# RUNX1 KO MOUSE GSE46970 CREEDSID GENE 1446 UP

Organism: Mus musculus (genes given as human orthologs)
Source: ChEA3 benchmark signatures
Content: genes that go up after a single transcription factor is knocked out, knocked down or overexpressed (GEO study)

Genes (169):
ACKR5, ACTB, ACTG1, AKAP12, ASB4, B2M, BASP1, BEX4, BMP2, BST2, BTG1, CD164, CD24, CD81, CDH11, CDK4, CEMIP2, CHCHD10, CHORDC1, CLEC1B, CLPTM1L, CMTM3, COL4A1, COL4A2, COX4I1,
COX8A, CRIPTO, CS, CSTB, CSTF2T, CTSD, DDIT4, DLC1, DUSP6, EDNRB, EEF1A1, EEF1B2, EEF2, EIF4A2, ELK3, ELOVL5, EMB, EMCN, ENG, EOMES, ERO1A, FAU, FBN2, FSTL1, GAS5,
GJA1, GNG11, GNS, GOLGA7, GSTO1, HMCN1, HOPX, HSP90AB1, HSPA8, ICE1, ID1, ID2, ID3, IGF2R, IGFBP2, IGFBP5, ITM2B, LAMP1, LAMP2, LAPTM4A, LEFTY2, LHFPL6, LHX1, MALAT1, MARCKS,
MEIS2, MIDN, MIXL1, MRC1, NACA, NID1, NRP2, OAZ1, OIT3, OTX2, PALD1, PCOLCE, PDE2A, PEG3, PHLDB2, PLAGL1, PLPP3, PLVAP, PLXND1, POLR2G, PPIA, PROM1, PSAP, PTMA, PXDN,
RABGGTB, RDX, RPL10, RPL11, RPL13, RPL13A, RPL15, RPL18A, RPL23, RPL26, RPL27A, RPL28, RPL3, RPL31, RPL34, RPL36A, RPL37A, RPL38, RPL4, RPL5, RPL7, RPL7A, RPL8, RPL9, RPLP0,
RPLP1, RPLP2, RPS10, RPS12, RPS14, RPS15, RPS19, RPS2, RPS21, RPS23, RPS24, RPS26, RPS27A, RPS28, RPS29, RPS4X, RPS5, RPS7, RPS8, SARAF, SASH1, SELENOP, SGK1, SH3BP5, SLC25A3,
SLC25A4, SMAD1, SNHG12, SNHG6, SNHG8, SNRK, SNX3, SOCS3, SOX11, SULF2, TBXT, TFPI, TLL1, TMSB10, TPT1, TSPAN13, UBA52, UQCR11, UQCRH
